Organism: Homo sapiens
Source: Enrichr library LINCS L1000 Chem Pert
Set type: genes differentially expressed after treatment with a drug or compound
Resource: https://clue.io/

Up-regulated or higher (22):
- APBA1 (amyloid beta precursor protein binding family A member 1)
- BUB1 (BUB1 mitotic checkpoint serine/threonine kinase)
- CLPX (caseinolytic mitochondrial matrix peptidase chaperone subunit X)
- CLTB (clathrin light chain B)
- DBP (D-box binding PAR bZIP transcription factor)
- DCAF6 (DDB1 and CUL4 associated factor 6)
- DCK (deoxycytidine kinase)
- DMWD (DM1 locus, WD repeat containing)
- EPS15 (epidermal growth factor receptor pathway substrate 15)
- FLT1 (fms related receptor tyrosine kinase 1)
- FN1 (fibronectin 1)
- ICAM3 (intercellular adhesion molecule 3)
- LOC100499177
- MSH6 (mutS homolog 6)
- NOTCH1 (notch receptor 1)
- NUP133 (nucleoporin 133)
- PTK2B (protein tyrosine kinase 2 beta)
- QTGAL (queuosine-tRNA galactosyltransferase)
- RFX5 (regulatory factor X5)
- SKIC2 (SKI2 subunit of superkiller complex)
- TBXA2R (thromboxane A2 receptor)
- ZNF451 (zinc finger protein 451)

Down-regulated or lower (8):
- ARHGAP33 (Rho GTPase activating protein 33)
- CALD1 (caldesmon 1)
- DTNA (dystrobrevin alpha)
- EN1 (engrailed homeobox 1)
- IFT74 (intraflagellar transport 74)
- KAZALD1 (Kazal type serine peptidase inhibitor domain 1)
- NPRL2 (NPR2 like, GATOR1 complex subunit)
- TANC2 (tetratricopeptide repeat, ankyrin repeat and coiled-coil containing 2)

Set: CPC006 HT29 6H-rosiglitazone hydrochloride-80.0
